Dystonia C0393593 human GSE3064 sample 329
Homo sapiens, Enrichr library Disease Perturbations from GEO

Study: GSE3064
Set type: genes differentially expressed in disease samples or models against controls
Resource: http://www.ncbi.nlm.nih.gov/geo/

Up-regulated or higher (283):
GFAP, SCD, SEMA3B, HSPD1, FOS, IFITM3, PTP4A2, ASAH1, HLA-E, NACA, MT2A, NFE2L2, RPS3A, GJA1, SEPTIN2, HLA-DQA1, CTBP2, HLA-DRB4, RNF13, SLC7A11, GPNMB, DYNC1LI2, B2M, PLP1, TMEM59,
FNTA, PCSK6, ODC1, HNRNPC, FGF1, APOC1, PMP2, S100A6, SH3BGRL, EEF1A1, RPL39, RHOB, RPL18, HLA-A, RPS23, MBP, EPB41L2, RPL27A, PBXIP1, SEC11A, PDIA3, HSP90AA1, PABPC1, NPM1, SLC31A2,
NUPR1, HSPA1B, MOBP, RACK1, HSPA2, S100B, RPS18, NPC2, RPL5, MAP7, EIF1, PMP22, NPC1, MOG, DDR1, QDPR, ITM2B, SRP14, TF, CBFB, CDH19, ATP1B1, PLLP, TTR, H3-3B,
RPL28, MYLK, ADIRF, XPO1, ABCA8, KLK6, SPP1, MYL6, TAX1BP3, IGFBP7, RNASE1, MAFB, RPL12, RPS27A, GPRC5B, ENPP2, CANX, PON2, HSD17B4, ANXA2, MYRF, S100A13, ATF3, ACTB, SPARC,
NDRG1, EMP1, RASSF2, ATF4, TALDO1, SKP1, MAOB, HLA-DRA, AEBP1, RPL23, TMEM258, COX5B, CD99, POLR2G, ADM, MPC1, HLA-DRB3, ADD3, AQP1, TMBIM6, PABPC3, HMGN2, EVI2A, CDKN1C, CLIC4,
MT1X, HLA-DPB1, FEZ1, CA2, SORL1, ERBIN, ABCA1, PICALM, GSTP1, RPL17, NFKBIA, C3, DBI, MT1H, PEA15, ITPKB, ANXA1, IFNGR1, CHI3L1, UGT8, GABARAP, LAMP1, HSPB8, CSTB, CD81,
H3P6, AK1, FCGR1CP, GSN, LIPA, RPS12, TBCB, RPS3, RPL13, CD74, PLEKHB1, FAU, RPL11, TPP1, AGT, MT3, CLU, TNPO1, RHOA, RIDA, PRDX1, CD9, CTSB, HLA-C, ARL6IP5,
RNASET2, SELENOP, VIM, RPS5, LGALS1, MARCKSL1, EIF4G2, CBR1, FTH1, TREM2, RNF130, TUBA1A, CLDND1, CAPN3, S100A10, RGS1, ZNF706, DDX17, HSPA8, CSRP2, PCDH9, CAPN2, BCL6, ALCAM, ZBTB16,
FABP5, PSAP, FAM107A, PTGES3, LGALS3, SERPINA3, BAG3, PLAAT3, RPL19, PFKFB3, TJP2, TIMP1, S100A8, CTSH, C4A, MAL, APLNR, SCRG1, FCER1G, LITAF, TMBIM1, CEBPD, ATP5MC2, PTGDS, ALDH9A1,
DTNA, HSP90B1, RPS14, HLA-B, A2M, DUSP1, RPS13, ANXA5, RPLP0, MAFF, ITM2C, LAMP2, APOE, RPL18AP3, RO60, DNAJB1, MAG, RPS6, SEPTIN4, RPS15A, PCNP, GPX1, CD163, IFITM2, CSRP1,
VAMP3, GCSHP5, CALCOCO2, CD44, RPS9, MAT2A, AZGP1, SEPTIN9, STMN4, UBE2E1, PTTG1IP, EIF3E, KIF5B, YWHAE, RPS24, SCHIP1, ID3, CRYAB, HADHB, RPLP2, TPPP3, RAB31, RPS8, MYBPC1, TYROBP,
HLA-DRB1, DYNLT1, COL16A1, CD63, AHCYL1, LAPTM5, MTHFD2, HSPB1

Down-regulated or lower (317):
ABR, ACTN1, ACTR2, ADAR, ADGRB2, ADGRB3, AKAP11, ALDH2, ALDOA, ALDOC, AMPD2, ANK2, AP2M1, APOD, ARF1, ARF3, ARPC5L, ARPP19, ARPP21, ATP1A1, ATP1A2, ATP2B2, ATP5F1B, ATP5MJ, ATP5PO,
ATP6V0A1, ATP6V0C, ATP6V1A, ATXN1, B3GNT1, BASP1, BCR, BEX3, BLCAP, BSG, CA11, CA12, CALB1, CALM1, CALM2, CALM3, CALY, CAMK2A, CAMK2B, CAMKK2, CAMLG, CAP2, CCDC85B, CCK, CELF1,
CELF2, CFL1, CHN1, CHRM3, CKMT1A, CLTC, COCH, COX4I1, COX6A1, COX7A2, COXFA4, CRMP1, CRYM, CSPG5, CST3, CX3CR1, CYCS, CYP46A1, DACH1, DCLK1, DDAH1, DEAF1, DKK3, DLC1, DMTN,
DNM1, DPP6, EEF1A2, EEF2, EFNB3, EID1, EIF3CL, EIF4A2, ELOB, ENC1, ENO2, ENSA, ENTPD6, EPAS1, EPHA4, EPHB6, ETNPPL, FGF13, FKBP1A, FKBP1B, GABBR1, GABBR2, GABRA2, GABRB1, GAD1,
GAD2, GAP43, GAS7, GLUL, GNAL, GNAO1, GNB1, GNB5, GNG3, GOT1, GPR6, GPR88, GRIA2, GSK3B, GSTM2, GSTM3, GUCY1B1, H2AZ1, HBA1, HBB, HEY1, HLF, HNRNPA1, HOMER1, HPCA,
HPCAL4, HPRT1, IDS, INPP5A, ITM2A, ITPR1, JUND, KATNB1, KCNAB1, KCNAB2, KCNB1, KCNJ4, KCNK1, KCNQ2, KIF5C, KLHL2, LAMP5, LDHA, LGI1, LMO3, LMO4, LPL, LRPAP1, MAGED1, MAGI2,
MAP1A, MAP2K1, MAPK1, MDH1, MEF2C, MEIS2, MIF, MIR9-1HG, MMD, MN1, MOAP1, MTCH1, MXRA7, MYL6B, MYO10, NDRG2, NDRG4, NDUFA3, NDUFA5, NDUFA8, NDUFAB1, NDUFB1, NDUFB2, NDUFB8, NDUFS3,
NDUFS5, NEFL, NELL2, NGRN, NISCH, NNAT, NOMO2, NOP53, NPTN, NPY, NRCAM, NRGN, NRN1, NSF, NSG2, OAZ1, OLFM1, PAK3, PAM, PARK7, PCP4, PCSK1N, PDE10A, PDE2A, PDP1,
PENK, PFKM, PFN2, PI4KAP2, PITPNB, PJA1, PNMA2, PPIA, PPP1R1A, PPP1R3C, PPP1R7, PPP2CA, PPP3CA, PPP3CB, PRKAR2B, PRKCB, PRKCI, PRKCZ, PTPRN2, PUM1, PURA, RAB40B, RAB6B, RAC1, RAP1GAP,
RAP2A, RAPGEF2, RASGRP1, RBFOX1, RBP4, RCAN2, RGS20, RGS4, RGS5, RPL15, RPL21, RPL22, RPL23A, RPL32, RPL34, RPL36A, RPL37, RPL37A, RPL7, RPL9, RPS11, RPS15, RPS21, RPS26, RPS27,
RPS29, RTL8C, RTN1, RTN3, RTN4, RUNDC3A, SATB1, SCAMP1, SCG2, SCG5, SCN3B, SERPINI1, SH3GL2, SLC12A5, SLC17A7, SLC1A2, SLC1A3, SLC6A1, SLC9A6, SMARCD3, SNAP25, SNCA, SNN, SNRPD2, SNRPN,
SPARCL1, SPECC1L, SPTAN1, STMN2, STXBP1, SULT4A1, SUMO3, SYN1, SYNGR3, SYT1, TAC1, TAGLN3, THY1, TLE5, TMSB10, TOMM20, TOMM7, TPBG, TPI1, TSPAN13, TSPAN7, TTC3, TUBB4A, TULP4, UBB,
UBE2L3, UCHL1, UGP2, UQCRFS1, UQCRH, USP11, VDAC3, VPS51, VSNL1, WASF1, WIF1, YARS1, YWHAH, YWHAZ, ZBTB18, ZMYND11, ZNF91
